# Interleukin 1 Beta-0.01 mg/kg in RSA/Saline-Rat-Liver-0.25d

Organism: Rattus norvegicus
Source: Enrichr library DrugMatrix
Set type: genes differentially expressed in rat or human cells and tissues after a compound
Resource: https://ntp.niehs.nih.gov/drugmatrix/

Up-regulated or higher (340):
Clcn1, Tsku, Snrpel1, Gda, Serpina3c, Rpl23, Babam2, Ahcy, C9, Cxcl9, Mrps33, P4hb, Stap2, Hao2, Usp5, Timm13, Pef1, Ctss, Canx, Hmgcs1, Rnf7, Ostf1, Gmppa, Fh, Nr1i2,
Pnp, Tmem97, Lurap1l, Mat1a, G6pc1, Pfdn1, Adh1c, Actl6a, Bud31, Ndufs7, Pdia4, C1qbp, Cp, Golga7, Prdx2, Slc25a33, Minpp1, Klf15, Cfl1, Crym, Klf9, Ccl6, Mrpl17, Itm2c, Cldn3,
Plekhf1, Pgam1, C1qc, Emc10, Fgb, C4bpb, Atp5mc2, Fmo5, Tfam, S100a4, Tmed2, Psmd13, Slc22a7, Abcc2, Tmbim6, Sdf2l1, Plg, Atp5pb, Rps3a, Depp1, Masp2, Lrp3, Rps20, Nherf1, Herpud1,
Slc25a3, Cops4, Rack1, Dpyd, Tnfrsf9, Serpina3m, Psmd11, Fbxw5, RGD1561181, Usp2, Smpd1, Ndufb5, Manf, Csad, Fkbp11, Nr0b2, Il6r, Ap2m1, Ivns1abp, Cstb, Slc27a2, Ctsc, Slc38a2, Ppp1cc, Hacd2,
Plpp2, Cpb2, St3gal6, Tpt1, Decr1, Gsta2, Sds, Itih3, Zfp354a, Rhoa, Rdh16, Fmo1, Bri3, Glod5, F5, Clu, Nme2, Cd14, Ftcd, Srsf5, Cd74, Psme1, Chmp5, Eif4e2, Snx3,
Dynll1, Uso1, Copa, Galnt2, Ctbp1, Pyroxd2, Rcl1, Papolb, Rps10, SULT1C1, Lcn2, Lrpprc, Serpina3n, Mtarc2, Nupr1, Anpep, Pla1a, Bsg, Ugt2b15, Cd302, Npc2, Cdh17, Aif1, Orm1, Psmb7,
Amacr, Rbm10, Rps15, Erp29, Vmp1, Echs1, Hsd3b7, Serp1, Hpn, Acadm, Prkag1, Pccb, Dpys, Nipsnap1, Lamp1, Vdac2, Cpq, Fcna, Hoga1, Pdia5, Agt, Hikeshi, RGD1565157, Gstp1, S100a9,
Lamtor1, Rpl10, Itih4, Emc3, Bet1, Nop9, Sephs2, Zfp189, Spp2, Zfp36, Apoc1, Ammecr1l, Selenof, Selenbp1, Erlin1, Pbld1, Pdcd6, Tmem176a, Slc2a2, Hmgcr, Cox7b, Wdr83os, Clk4, Cpt1a, Gys2,
Hspa8, Lypla2, Fads1, Serpina10, Nedd8, Psmc1, Herc4, C1qa, Eif2b4, Ptgr1, Nudt4, Ndufb8, Vps36, Skap2, Psma6, Ssr1, Slc37a4, Gstm1, Acox2, Rps6, Exosc4, Creld2, Ugp2, Araf, CES5,
Rps17, Col18a1, Jade1, Tmem256, Rnd2, Scamp4, Dstn, Cltc, Ctsl, Ugdh, Cd63, Fcgrt, Acta2, Alad, Klkb1, Ywhah, Psmc5, Serpina11, Use1, Sdc2, Sod1, Rheb, Eif4ebp1, Ppp1cb, Cdc42,
Ran, C18h18orf32, Rps8, Tat, Dio1, Sod2, Plpp3, Rpl39, Clec4f, Txndc15, Arpin, Hsd17b2, Pigr, Samm50, Timm23, Acox1, Mrps23, Pttg1ip, A2m, Hadh, Pck1, Phb2, Hprt1, Rpl10a, Sdcbp,
Cnpy3, Dnajc3, Mpc1, Ldha, Hnrnpf, C1qb, Tyrobp, Selenow, Rab5if, Rbis, Gjb1, Tmcc2, Tmem205, Rab17, Swi5, Pdia3, Tmed10, Atp5mc3, Calm2, Stard10, C4bpa, Urah, Atp1b1, Psmb10, Rpl12,
Rps19, Cyp2c6, Gstt3, Asgr1, Enpp2, Tgm2, Slc38a3, Ephx1, Cfi, Eci3, Smim14, Atp5f1a, Cisd3, Uqcrc2, Slc4a4, Cyp7a1, Adtrp, Tm4sf4, Mogs, Ces1c, Serping1, Anp32e, Apoa1, Copz1, Tram1,
Plac8, Spcs3, Tmed9, Acsl1, Gck, Slc3a2, RGD1564906, Cbfb, Slc31a1, Lamtor4, Prdx1, Gars1, Rexo2, Acads, Mtarc1

Down-regulated or lower (260):
Aadac Aadat Abcb11 Abcc6 Abhd14b Abhd17c Acaa1b Acaa2 Acaca Acly Acsl3 Acsl4 Acss2 Adhfe1 Adi1 Adss2 Auh Akap4 Akr1a1 Akr1d1 Alb Alcam Aldh3a2 Aldh6a1 Amfr
Ang Ankrd13c Anp32a Aox1 Apoa2 Apoa5 Arf5 As3mt Asgr2 Atp5f1c Atp5mc1 Atp6ap2 Avpr1a Azgp1 Baat Bckdhb Bmal1 Btf3 Bzw1 C10h5orf15 C3 Ca3 Cavin3 Cbs Ccdc47
Ccs Cdc50a Cdo1 Cdv3l1 Cela1 Churc1 Cisd1 Clp1 Clpx Cmbl Comt Cops9 Creg1 Csrp1 Cth Ctsh Cxcl12 Cxxc5 Cyb5a Cyp1a2 Cyp2a2 Cyp2c11 Cyp2f4 Cyp3a18 Cyp4f6
Cyp51 Dab2ip Dapk1 Ddc Dgat2 Dhrs1 Dlc1 Dmgdh Dnase1l3 Dusp2 Ece1 Eef2 Ei24 Eif2s1 Eif4a1 Enpp3 Etfb Ethe1 Fabp1 Fabp7 Fasn Fbxo9 Fetub Fndc3a Fndc3b
G0s2 G3bp2 Gadd45a Gamt Gbe1 Gc Gdi2 Gk Gldc Gls2 Glul Gne Gnmt Grhpr Gsta3 Gucy1b2 Gusb Hacl1 Hmga2 Hnrnpk Hrg HSD3B Hspe1 Ibsp Icam1
Id2 Id3 Inhbe Insig2 Irf1 Isca2 Ivd Kank1 Kcna2 Khk Kmo Lage3 Lamp2 Lcat Ldhal1 Lipc LOC100125365 LOC120101643 Macrod1 Mal2 Map2k5 Mgat2 Mgst1 Mmp2 Mrfap1
Mrpl15 Msmo1 Mtch2 Mxd4 Ndufa5 Ndufb11 Nfe2l2 Ninj1 Nipsnap3a Nlgn2 Notch2 Nptxr Nr1h4 Nrep Nt5e Osgin1 Otc Pabir1 Pah Parp16 Pcbp1 Pdk4 Pecr Pemt Perp
Pex13 Pgap6 Pklr Pmvk Pnrc1 Pon1 Pon2 Popdc2 Ppa1 Ppm1a Ppp1r3c Prdx4 Prelid1 Prkd3 Prodh1 Prodh2 Psma4 Psmb4 Puf60 Pxmp2 Rarres2 Rcbtb2 Rdh11 Reln Retsat
RGD1309362 RGD1565889 Rida Rnase4 Rpl6 Rrbp1 Rrp7a RT1-Da S100b Sc5d Scp2 Sdf4 Sdhd Sec23b Secisbp2l Selenoi Selenop Serpind1 Sert1 Shfl Sigmar1 Slc19a2 Slc22a1 Slc22a18 Slc34a2
Slc6a13 Slco2b1 Smad5 Son Sparc Srd5a1 Stac3 Stat3 Stmp1 Sult1a1 Sult1e1 Sumo3 Tacr1 Tars1 Tent2 Tgoln2 Tmem14c Tnf Tprg1l Trappc13 Trim28 Tsc22d1 Txn1 Txnip Upb1
Uqcrh Vdac3 Vegfa Vkorc1 Vps51 Vtn Wbp1l Wbp2 Wfdc2 Zfp36l1
